# GSE186471 1 V 2 CARNOSOL HUMAN

Organism: Homo sapiens
Source: Enrichr library RummaGEO DrugPerturbations 2025
Set type: genes differentially expressed after treatment with a drug or compound
Resource: https://rummageo.com/

Up-regulated or higher (1087):
ATF3 ZNF251 TAF1D PPME1 IP6K2 MERTK ALKBH1 RDH10 CXCR4 INSIG1 RNF138 MAST4 MTHFD2 PSMA5 GLUL RFPL4A MACIR PUM1 ZBTB2 IRF2BP2 EFNB2 TENT4A OR7C1 SLC25A33 ZNF189
GSR PTTG1 CCNE2 FAM241A LONP1 NPHP3 TMA16 STK17A RIOK3 TRNP1 PBX3 BZW2 RND3 ATP5F1B SLC38A1 KLHL15 HNRNPK PSG7 SBDS NRIP3 EEF1A1 OAT PGK1 BRIP1 ATP6V1G1
LMO4 GTPBP4 ZFP36L2 SAP18 CSGALNACT2 GADD45A ARL14EPL FGFR1OP2 RBBP6 MAP3K7CL ERN1 MUC13 FBXO32 IDI1 FKBP15 PLAGL2 ATP6V1D RGS10 LTAP1 USP39 AK6 HSP90AA1 FNIP1 ZNF831 TULP3
SELENOK TNFRSF10D PHLDA1 JMJD1C RCAN1 PEA15 ATXN1L NUDT11 ZNF410 MMP1 ARL13A ZNF92 CDK7 FOXO3 XBP1 EIF2AK3 AGO2 LYSMD3 TOX4 SNAPC1 STX11 HSPH1 SLC25A21 MED17 CPM
TMEM167B MEMO1 MLF1 NMRK2 TMED7-TICAM2 LOC102724428 PLAGL1 SEC24A TMBIM6 NR4A2 CPEB2 CKS1B OPN3 WSB1 NANOS1 PDPK1 OSBP YY1AP1 ZSCAN5A MTRFR CCDC174 OTUD1 YPEL2 RCL1 NDUFAF4
ZNFX1 EIF3L CDKN1B SGK1 FBXO34 LUC7L3 EPC1 TUFT1 ETF1 UBE2D3 CSRNP2 TNFRSF10B ZNF490 STARD5 NOP56 TBC1D22B ZNF124 TYW1B PRDM2 ELL2 TP53BP2 TCEAL9 HOXD1 PPP3CC DPM1
TEX10 GLCCI1 ENKUR IRS2 IST1 CRY1 PTPN1 DENND5A TAMALIN PABPC1 TMEM170A MEX3B RAB5A MANF PITHD1 DEGS1 RAI1 MYT1 CASP7 ZFP36 RAB9A PIP5K1A POU3F1 STX6 FAM222A
HTN1 BDNF SYDE2 GOLT1B ZNF275 UAP1 RAP2A STK17B ADAMTS1 PTGS1 GNPDA1 STK38L DUSP10 E2F7 PLPP3 NXF1 NPIPB9 HERPUD2 PPY BLOC1S2 HSCB TAF13 PMAIP1 NUP58 BCL6
CCNE1 TACR2 ARL6IP1 CNRIP1 SDE2 ZFP36L1 GATAD1 VAMP1 H4C15 SNAI2 ZC3H12C FZD5 MTERF2 TMX2 MFSD2A DCP1A SMAD4 TXLNG ZCCHC8 DUSP16 PATL1 CDC42SE1 CTR9 SOCS6 PPP2CB
STAM TGFBR1 KCNS1 AMMECR1L CNOT8 HSPD1 DYRK3 ZNF503 ITPRIP MAP2K1 SOCS3 GPRC5A HOOK2 TRIM52 HSD17B7 ISCA1 RAB21 IGSF22 SLC30A1 SRP19 KITLG EIF1B ZBTB5 LUZP1 CYP27B1
KCNJ14 ING1 NR4A3 LAMTOR5 SS18L1 GZF1 RAPH1 NAMPT MCL1 PTGES3 NDRG1 EEF1AKMT3 BMAL1 ZNF317 ARG2 FBXO33 SLC2A12 MRPL45 UBE2Z USP42 DYNLL1 TYROBP YWHAH AZIN2 CNST
PABIR3 ATXN7 HERPUD1 TCAF2 CYP20A1 WHAMM OR4E1 NFE2L2 ZNF473 CLDN1 HDAC9 EXOC8 GNL3 CCNG2 PIGA RORA UIMC1 CDKN2AIP EGR2 SAV1 DNAJC25 ARID4B MSANTD3 DNAJB4 ZC3H15
CRK PNRC2 ZNF565 KCNK10 TINCR RGPD2 ETS1 CCNK MMP10 ZBTB10 MARK3 GORASP2 CSRP2 GNRH1 CPAMD8 RUNX1 KIAA1217 CCNT2 RIPK1 PRPS2 ESF1 RAB2B ASNS ZNF667 UTP14A
KBTBD8 TFB2M AATF ANKRD12 FKBP4 UBE2A ARL13B KHDRBS3 RLIG1 ZXDB KCNG3 SFPQ CACHD1 OFD1 EP300 NFKBIZ LIPG BASP1 CYCS BCL2A1 WDR47 NRBF2 TXNRD1 PANK2 ZNF703
GAN ZNF202 C3orf52 NUFIP2 ZCCHC4 MSX2 GABARAPL1 EIF4A1 KRABD4 TBP GFOD1 POLH HSPA5 OR2K2 BRIX1 EIF4A2 DNAJC5 SORBS1 CBLL1 STX12 NEDD4L SPATS2 RNF38 LOC102724023 CREM
GPN3 GNE SUCO ACSL1 CHKA ADSS1 CFAP96 RBM5 ZNF280A PTK6 ARL5B EIF5 CEP85L SP4 GPR146 FRAT2 ZKSCAN5 FASTKD5 DERL1 FAM120AOS CNOT4 AK2 UTP4 RMC1 EGR1
CDC14A S100A14 SIX1 EED KLF5 HAS3 HMGCR SAMSN1 LIN9 RIPOR2 CNBP MAP1LC3B VSIG2 IFRD1 CARD6 KANSL1L CDR2 ANKS1B CLEC1B EPHA4 YRDC PPP1R3B RPL6 ARL14 DDX50
FBXO30 FCGR1A RPS6KA5 NGLY1 GATA6 ULBP3 SLC2A3 TMEM39A CHSY1 SLC39A14 SUPV3L1 E2F6 DUSP6 MOSMO CD274 PPP1R3C MYO1E SIAH1 PRPF38B SPRTN DNAJC2 ARF4 RPL22L1 DDIT3 RABGGTB
SPTY2D1 FAM162A ATP1B2 SERPINE2 TRIM36 SRSF3 SPRY4 C3orf85 SACK1D CHMP1B FBXL12 UPF3B MOAP1 BAZ1A GTF2H1 DDX5 SDC4 C8orf76 IL18 THAP9 KLHL28 YTHDF2 HIVEP2 MYH10 RNF111
RNF122 PA2G4 S1PR3 MAJIN CREBBP UBE2N SPRY2 IL1A LARP1B RND1 CRISPLD2 ADAM17 RBM7 RAN SIAH2 ABHD5 B4GALT4 PHLPP1 FTH1 SOD2 KDM3A TFEC PIK3R3 NUDT15 DMAP1
CRKL NCEH1 COQ10B CAMLG MAP3K8 CNKSR3 ATP1B1 AKAP12 LYAR BCAS2 CCT2 PRKCE SDCBP PCF11 UGDH METTL4 PSEN1 SPON1 XDH CTPS1 RBM22 SCN4A BTG1 MSMO1 TP53INP2
WBP11 CEBPB KBTBD2 SLC41A1 PTGS2 OR4D1 ACVR1 RHOA UFC1 CCNYL1 THBD ZBTB1 P4HA1 GJA1 IDH3A LRIF1 SNX11 GMNN ZNF3 SPTSSA DESI2 TBX19 KLHL11 LRRC25 UBQLN2
SLC23A1 PLIN4 PRSS35 GTF2IRD2B DDX18 HSPB8 BAG1 STOM GLRX DOK3 TMEM81 FOS NABP1 CABYR HPS5 GRPEL1 RSRP1 ZNF654 SC5D KLHL24 TSC22D1 ATG14 OSER1 FILIP1L HPR
GARS1 ETV5 VWA5A SERINC5 ETV3 LAP3 GAREM1 DNAJB6 F3 ADRB2 MDM2 PPM1D RNF19B ABHD17C MAPRE1 SMAP1 COQ10A ALG2 EPC2 KLF4 NOLC1 NKX3-1 GCNA IPMK CTSK
BORCS7 ETS2 ZPR1 GCNT2 TERF2IP DIPK2A RGS2 KLF6 CDK2 TXNL4B PAIP2 ID2 ZBTB43 CHORDC1 PHF24 KIAA1191 INTS13 EAF1 SYNM ARRDC3 LDHA SERTAD2 PSMD14 CNNM4 DSEL
SAMD4A SAMD8 CEMIP2 MFAP1 EIF2S2 RLF GPCPD1 DDIT4 STC1 IFT20 IL33R CCDC80 FAM53C UBE2D1 MBNL2 NASP RCBTB2 JUN PCID2 PLPP1 ZSWIM6 IRX5 NOA1 KCMF1 NOCT
ZNF438 FBXW7 CCDC117 KCNJ2 AFG3L2 CD55 RBM39 C1S RNF10 ACP3 SIX4 TSPYL2 CWC25 ALDH1A3 ZNF674 RNMT RNASE7 TRA2A BNIP3 ATP2A2 HEY1 EIF3A SOWAHC ANKRA2 B3GNT2
SIRT1 DDX59 NOP58 BAMBI HHEX BMP2 EEF1B2 SOX4 GTF2F2 LHFPL3 PARP6 PTRH2 SERPINB8 TLK2 IER5 HNRNPDL ORC6 GCLC ZNF121 GHITM RGMB HBP1 LURAP1L GRAMD1B GTF2B
NPR2 SRXN1 HSPA14 PROX1 ATP6V1B2 DLGAP3 BTG3 INO80 SRSF7 DKK1 ABL2 VEGFC RSL1D1 LETM2 PRDM4 VDAC1 IVNS1ABP JOSD1 RABGEF1 CCDC62 DSCAM HECA COLEC11 PSMG1 HBEGF
LYRM1 TCP11L2 ENY2 UBC VDAC2 GDF9 BCL11A YTHDC1 RRAD KPNA5 C9orf85 MIMS1 ZFAND2A TIFA HMGCS1 FOXG1 PSAT1 SPDYA DNAJC6 HAUS2 HSPA8 NPC1 PTP4A1 PCDH9 TLNRD1
RAB7A CBX4 RGS7 TMEM263 NUP98 DUSP12 ATF4 GMNC CCSAP KLF9 THAP10 PABPC4 SCAF4 BRD2 TRIB1 EIF4A3 SYS1 PPP4R2 ESM1 NDEL1 FGF5 HAPSTR1 NFIL3 KLF10 DDX24
TOB1 EDA2R LOX TRA2B DDN NEU3 TENT5C CYP51A1 PSMD12 ZNF160 LRATD1 RPS6 CITED2 UQCRC2 RPL5 CCNL1 NRIP1 PLPP5 ZNF697 EOLA1 SAP30 PRELID3A PTDSS1 MXI1 RBMX
FOXC1 TBK1 RPS13 TCF7 FZD7 CPEB4 DISP3 BUD31 FOSL2 ADM BTN3A3 ZNF770 SHC4 RHOV SLC25A32 MYCT1 LGI2 KHDC4 NPM1 LNX2 BHLHE40 OVGP1 MLLT11 NAT8 ATP1B3
BPGM EZH2 DYNC1LI1 DGKE SLC4A7 KDELR2 RNASE3 PNO1 ZRANB1 FER1L5 CHIC2 TRIM39 CHCHD7 KPNA4 DPYS TBPL1 RBM12 ADPRM TSTD2 AP4B1 OGFOD1 PELI1 CEBPD HECW2 GABRE
FBXO8 RHPN2 MRPS6 AKIRIN1 CEP76 RNF24 KLF11 TOGARAM2 NSUN2 TARS1 ZBTB35 CCDC59 CORO1C HNRNPA1 BCL6B MOSPD1 AIRIM UTP6 UBL3 TDG ILF2 C6orf62 KDSR GDF11 MACO1
GNL2 TMEM243 SLC1A4 TLR4 TRIM5 CDK12 TRIAP1 ABHD17B TXN2 CXCL8 TENT4B PNRC1 VGLL4 PPP1R15B FOSB RMND5A UTP11 DNAJB9 DCUN1D3 EXOSC6 TFRC NQO1 ANKRD37 TXNL1 SRSF6
FERMT2 EPOP TNFRSF10A PCDH10 TPT1 JUND HSP90AB1 YWHAG EGR3 RELN INHBA TOR1AIP1 CDC37L1 FNIP2 GCH1 AKIRIN2 GCSAM LRRC2 CREBRF ITIH3 SLU7 TSC22D2 HNRNPH1 HELQ FAM133B
THAP2 TEX14 STARD4 EIF3J MSX1 EVI2A TCP1 ZMYM5 CEBPG RGPD5 MXD1 PLEKHF2 POLR3C INTS6 PPM1K STX3 H3C13 ZNF207 ACBD3 ZNF721 RHOB CKS2 RSBN1 CCDC28A WAC
SOX17 C2orf80 ABI1 POLR2D DUSP28 TMEM87A CCNG1 KARS1 CTNNB1 AADAC TMEM217 TGIF1 CASP3 FNBP4 USP53 DHX34 LSMEM1 TLE4 SIN3A KRCC1 SRSF2 PARD6G DDX47 RYBP UFD1
CSTF3 DDX56 WTAP TINF2 INKA2 RBBP5 TFG SLC7A6 HSPA9 IMMT TNFAIP3 PTGER4 ADIPOR2 HNRNPC SINHCAF IL1RAP HILPDA C6orf89 ACER2 PSMD11 ZFAND5 YPEL5 BTG2 GDNF TBCE
RASL11A PFKFB3 ZNF217 C14orf119 TIPARP SRSF5 DNAJA1 SLC19A2 LILRB5 PNPLA8 POGZ NIPAL1 ERRFI1 BEST1 SERPINB2 AHSA1 NUDT19 CHCHD3 TBX3 DUSP5 BCL2L11 C9orf153 FAM24B ZCCHC2 MYLIP
IGBP1 RANBP9 WASF1 E2F3 SRGN JMJD6 BCL11B PPP1R15A RNF103 ADCY8 NEDD9 ZNF394 AXIN2 ENC1 PDCD4 FAM13A CYP7A1 ZNF292 EGLN1 ZC3H11A DBF4 ARLN BNIP3L DDTL POLR1E
MTMR10 CTHRC1 VEGFA LATS2 FEM1C DNAJB1 SLBP RAB33B SLC71A2 RAP2B MFSD11 KANSL2 EIF1 RSL24D1 RSRC2 SGCZ ATP6V1E1 ERO1A ZBTB21 ITPR1 POLR1D SLC38A2 TIGAR NT5C3A KCTD9
SLC16A1 TRIML2 LSM12 SH3RF1 TNFSF9 CDK5R1 KDM2A GCLM WDR43 PALM2AKAP2 NACA HOXA13

Down-regulated or lower (1012):
HUWE1, CLEC12A, PDIK1L, KSR2, JRK, BAAT, DIXDC1, MAGEF1, DAPK1, ZNF248, RAD51D, LTBP3, RHOBTB1, CCR9, C1orf216, ZNF699, CHD7, IL10RB, DCLRE1A, SYNE3, ELOVL6, ABHD6, P2RY2, TMEM181, NCOA2,
ACTRT3, ZNF462, ZBED8L, TRIM14, GAS2, DNMBP, APOL6, AKAP13, TCF19, DUSP19, MIS18A, NSD1, FAM217B, CGNL1, KBTBD11, NBPF12, HTR1D, BORCS5, ZNF521, TMOD4, HOXA10, NIPAL4, NR6A1, ZHX3, CAPN6,
IGF1R, ZNF169, ZNF606, ASTN2, PIGC, VWF, UNC13B, ZNF551, TAS2R4, C12orf76, FAN1, SPECC1L, PODXL, HIF1AN, IQCC, C17orf58, DTNA, EID1, CRMP1, GLI2, RASSF9, ARHGAP35, PARP9, B3GALT9, NUAK1,
MMP28, MAGED4, OTX1, KLHL36, CBX5, TMEM107, COA5, ATF7-NPFF, MAPK14, MMP17, C1orf74, PXK, SLC18B1, WDR5B, DOCK3, SPTLC2, DCAF5, EID2B, TASP1, MLEC, TRIO, TACSTD2, ABCB10, PPP1R3D, SFXN2,
TAFA3, GK5, CASP6, IFT27, USP51, XYLT1, PCDHB10, DICER1, KIF3B, ABCC12, MN1, MICAL3, DHDDS, BTN3A1, NOL4L, LRRC70, NAV1, ZNF417, GALNT10, NUDT12, TRIM32, RPRD2, SH3BP5, SIMC1, SLC6A4,
PEDS1, LMTK2, FANCF, GCSH, FBXO3, FAM234B, TSLIG3A, MAP3K4, PTPRU, TTI1, TMEM216, PALMD, ZNF780A, GPRASP2, PLBD2, GIMAP1, ALX1, ELMO2, TBC1D14, SEMA4G, CMTM8, ATP6V0A1, RGPD1, TADA2A, WDR27,
ACHE, TET3, LRRC51, FBN1, NRP1, CCND1, RTL6, ASIC5, PTPRJ, ARHGAP9, PHAX, ETV6, GIMAP6, PPIAP40, SYNJ2BP, RBP5, TUBGCP5, GOLGA8H, ADAMTS9, LMO2, TGOLN2, MAPRE2, EML1, RAB29, ZFHX3,
BTN3A2, NOTCH2, UBXN2B, PTGR3, FBN2, COL5A1, FRAS1, PTPN9, SLC9A7, ZNF18, OVOL3, COL4A1, ARHGEF9, CATSPER2, TMEM82, KIAA1549L, PTPRM, ATP11A, ERC1, NLRP2B, C15orf61, PTK7, CCDC71L, ZNF691, STPG1,
RANBP6, IFT172, DUSP18, EIF2B1, ZNF44, THBS1, FOXL2NB, RREB1, HASPIN, ZNF138, TLR2, CCDC66, MPP3, PDHB, ATMIN, TRANK1, C2orf42, RTN4IP1, NAP1L2, CCDC191, KLHL42, H2AZ2, CFAP263, BCL9, CSMD1,
SHC3, METAP2, ANKRD46, AGPAT3, SAMD9L, ERG, PRKD2, DNAJC19, EIF2AK4, ZNF572, SNED1, TMEM42, PCDH11X, ASB1, MICAL2, C6orf89, CDCA3, ITPKB, RRS1, CCDC180, FBXO21, DNAJC30, FZD2, MAMLD1, SPATA3,
TRERF1, CBX6, COX15, TOMM40L, IGF2BP1, ANK2, KIF24, BBS2, ZNF416, ANKRD55, THSD1, AGAP1, S1PR1, MYZAP, TCAF1, MSL3B, TIGD2, NOD1, DBT, TANC1, ABHD10, TIAM1, SRSF8, TANGO6, DPYSL2,
PHLDB2, FAM76A, CRYZL2P-SEC16B, INPP5B, ZNF544, PEX12, ZZEF1, TBC1D2B, SEC22C, SIPA1L1, SMARCC2, NALCN, GPLD1, ACACA, EZH1, COMMD8, ZNF285, ZNF684, PCDHGA11, PCTP, CXADR, HDAC8, CACNB4, TRIM6-TRIM34, IFIT5,
SFT2D2, MPHOSPH9, SMAP2, GVQW3, KIAA1671, SPDYE2, ZNF704, SNX18, FERMT1, SPTA1, ARHGEF7, TPM1, NOTCH2NLB, ARHGAP31, FLVCR2, ZNF792, CCDC184, FYCO1, RALGAPA2, UBE2D4, HECTD4, LRRC18, RTP3, TGFBR3, SF3B3,
RTL8B, PLEKHA1, HGSNAT, STEAP1B, LCLAT1, SLC25A12, TIMM8A, ZNF329, AREL1, GAB3, RBSN, TTC28, CCDC9B, MTCL2, IFT54, DOCK1, TNRC6B, PDE7B, CCNB1, CMTM4, MOCS3, SCART1, F2R, NBPF20, ACCS,
F11R, CORIN, APOL3, MPRIP, FAM124B, ACTR5, NAB1, ADAT1, BBS10, VMA12, RMI2, CEACAM16, ZNF419, ZNF615, RBMS2, PRICKLE1, ZNF619, FBLN5, DNAJC28, ATRN, HOXA1, HIVEP3, ANP32A, UROS, NAV2,
DTD2, KIF16B, ZNF180, ZSCAN32, FICD, ZBTB14, TCTN2, GPAM, MED20, TBC1D5, AGAP4, TACO1, WSCD1, ZBTB9, GCNT1, TEX261, HVCN1, ZWINT, ARHGAP11A, KDM3B, PXMP2, NTPCR, KCNIP2, AGO4, TM4SF1,
TSEN2, CHST3, GPR107, LRRC1, KCNAB1, TULP4, ASPNAT, SHCBP1, VPS33A, EGFL8, KNSTRN, SORBS2, FSBP, C19orf12, IGF2R, NIPAL3, CYP4F11, SNRNP35, CGN, EEIG2, DNAAF9, PECAM1, PTCD2, ZNF354B, AREG,
PAFAH1B2, CNTNAP2, C21orf140, MRM2, CFAP77, PRKCA, ARF3, RAG1, CLEC14A, SNX30, PM20D2, CDSN, PIGM, TMBIM4, ARL4C, SERTAD4, WDR88, SPDYE3, TSSK4, TBX18, ELAC1, MAML3, POLR3B, ANKRD52, GEMIN6,
PTPN7, DPYSL3, CDS2, LPAR1, KLC1, SLITRK5, ATXN7L3B, SOAT2, KCTD18, LRP8, ZNF740, HOXB5, LAMC1, VPS36, MTERF4, ZNF407, ZNF304, ACVR2B, IFNAR2, PRC1, SANBR, PNMA2, MEGF9, VANGL1, ZNF268,
CTCF, ASB13, TLR1, EFNA5, GLG1, ZFHX4, CRACR2A, DOCK5, WASHC2C, AHNAK2, SLC11A2, BTN3A3, USP40, ASB11, PRTG, TMCC1, TADA1, COX18, ARMCX4, RAPGEF5, ALG6, PPARGC1B, EIF4ENIF1, ZNF559, IPO9,
TAMM41, GBP2, PCMTD2, FIGNL1, FAM43A, DERL2, CFHR3, HEG1, PRUNE1, CHAMP1, MRTFB, MEAK7, RNF8, ZNF83, GCHFR, EFHC1, NHSL2, RECK, WDR7, CRYBG1, GBP4, RBM43, MUC6, MTMR4, PARM1,
THUMPD3, LRIG3, JCAD, UXT, LTB4R2, ZNF827, SH3YL1, MAGEH1, ATP8B1, SLX4IP, PCDHA4, DENND11, ANKRD36, TOP6BL, FITM2, RRP8, CPT2, HERC1, SLC2A11, HAS2, ETFBKMT, MANSC1, ZNF70, ZNF133, ERI2,
TFDP2, GIMAP4, ZNF224, RCAN3, NREP, IFT122, ZBED8, INSYN2B, TEP1, RBMS3, MRPS14, ANKRD20A1, EPB41, SRGAP1, UNC119B, WDR73, TMEM254, ARMCX5-GPRASP2, TFB1M, CCBE1, MTSS1, PAFAH2, HPS3, NUDT16, RAD54L2,
SHISAL1, CCDC179, BMF, COL10A1, RPH3A, DYRK2, LOC100288966, KAT14, NOP9, GET1, PRKCSH, TSPYL4, ZSCAN20, FRMD5, CHST10, FPGT, SCN3A, PNPO, ZNF302, SH2D1A, ZNF232, COMMD3, HDHD2, KBTBD7, E2F2,
NEK3, RHNO1, ALDH6A1, ZNF223, CALHM5, CCDC121, PSMD5, UMPS, HERC2, DOCK9, HIP1, CYB561D1, PTK2, GDF6, TRHDE, ARHGEF37, NIPA1, FAM219B, MAVS, TMEM102, NRIP2, FAM180B, UNC13A, SHROOM4, F2RL3,
PCYOX1L, TLR6, TMT1A, B4GALT5, PPP3CA, HENMT1, RASGRP3, GIMAP7, GNG11, ARL17B, RNASEL, F8A1, MAGEB2, MKI67, CSTF1, ATL1, MRPL46, LPCAT1, SGPP2, MRPL52, NUDT6, NFIA, SNX1, RMDN1, PLCL2,
GP1BA, NCAPD3, SVIL, DCLRE1B, ZNF780B, TRIM31, GPR180, GTF2H2, YY2, SYT15B, SNRK, RTP4, ATP2B4, CCN5, ST6GAL1, PTGFRN, ZNF658, CRYGS, UBE2T, SNN, DMAC2L, RAB3D, COL4A5, SOCS4, SLC24A1,
DMAC1, HPS4, ZNF107, SYNJ2, OAS3, RBM45, ZNF397, C8orf48, DCAF7, NCOR1, PPM1H, CMKLR1, PARD6B, NUTM1, ZFP37, IFNGR2, WDR33, KLHL3, COG8, ZNF608, ARSG, TTC5, FAM174B, PIP5K1B, BTBD8,
MIDEAS, WDR17, ASAH2, ZNF488, ALKBH4, TCEANC2, DNMT3A, CLDN20, METTL18, H2BC4, ANKRD36B, NOVA2, TBL1X, ANGPTL7, HDAC4, PEX11B, ABCA8, TRIM45, ZNF2, DISP1, AGGF1, STRADA, PPIP5K1, PFKFB2, ZNF680,
POLA2, SPTBN1, TIPE3, MED28, IFT38, MED7, SEPHS1, RSBN1L, SMG8, C11orf65, PXMP4, ETAA1, CNKSR3, FDXACB1, RNF145, TTC8, ZNF772, SAMHD1, GSPT2, PPP1R16B, FMNL3, CNTNAP3B, OAS1, ATG16L1, TRAM2,
PAQR8, ADAR, TMPO, SLC60A2, CDK5RAP2, EP400, LTBP1, APLN, SLITRK1, SETD6, UQCC6, TUBGCP3, PDPR, DSN1, ALDH1B1, ZNF284, FBXW2, KIAA0319L, ADCY7, LDLRAD4, ZNF106, ASB8, CIPC, HEATR6, RAD51C,
NBPF1, MCEE, AMIGO2, ITGB3, PRR3, BLTP3A, EXD2, ACVR1B, CYB5R5, GPR161, KANSL1, ZKSCAN4, ZNF530, DHTKD1, OXNAD1, VPS13D, RFESD, KNOP1, SCO1, PMS2, TNRC6A, PIK3R4, RNF213, DTX4, TXNIP,
PPT1, ISCA2, ZNF652, SLC36A1, CHRFAM7A, CLASP1, MFSD6, NCOA6, ANXA9, STMP1, E2F8, CD93, PTPRE, ITGAE, MBOAT4, KIF20A, ANKRD44, PRSS23, ZSCAN12, SYT12, CASP2, ST8SIA4, CNNM1, CHD6, LRP2,
PIK3C2B, ZNF441, CSTF2T, CETP, CKLF, PXYLP1, FAM78A, MEGF8, MRPL16, AGO1, RTL10, IFT70B, ST3GAL5, EDN1, KBTBD6, DUSP4, PPP1R12B, IFT52, TRIM66, ZNF45, RBBP9, STAG3, ARL6IP5, TMEM203, PRKDC,
SPRYD4, PAAF1, OSGEP, RRP1B, ZNF549, GFAP, CCDC39, TGFBRAP1, ZFYVE26, PIP4K2C, SIRPB2, EEF2K, ARMC9, SLC35B4, POMK, NOXA1, TTF2, MUC5B, ANKFY1, AMOTL1, C2orf68, CTC1, HOXB3, PDPN, AQP11,
PPCS, DEPDC5, ZNF730, YAE1, ZMYM1, LAPTM4B, TJP2, GIMAP2, SLC22A15, MIURF, MGAT5, ZNF318, POLE2, ZNF17, RALGPS1, PANK1, IL1RAPL1, SLC23A1, ITPRIPL1, ZNF234, CIMIP2B, NBPF3, ATP9A, CLDN11, ERAP2,
EXTL1, CFAP107, FAM120C, GABRB1, GRIN3A, RCBTB1, GIT2, DNAAF10, PLPP6, TGFBR2, THSD4, HADH, C7orf57, SAXO6, RABL2A, GINS1, SPC24, ZNF212, SIM1, PDE6C, RTL5, REPS2, SH3TC2, FHAD1, FBXL2,
SHROOM2, POLR1A, LAMA4, FAM120B, DHFR2, COLQ, ZNF283, ADAM19, ZNF19, SPDYE5, RIN2, SMUG1, PSRC1, COL5A2, ANGEL1, HOXD4, KIF13A, C15orf40, FGF14, RWDD3, ZSCAN29, ADD2, BNC2, ATG4C, HIPK2,
PAPPA, LMNB1, RNF141, PIK3CG, TRIM25, ZMYND8, CD33, BRI3BP, AGRP, AHNAK, CPPED1, APBA1, CACNG8, RAB39A, ARPIN-AP3S2, TAC4, TRIM17, PRXL2A, WDFY2, RAB27A, ADAT2, CDCA7, MESD, ATPSCKMT, GRK4,
SCRN1, ATP6V1C2, SIRT5, RPA3, NAPSA, HOXC4, TMTC4, ZC3HAV1L, EPSTI1, ECI2, ZNF624, EXOG, PYDC1, POLG2, RPS6KA6, TMEM14A, ABHD2, GINS3, FAM168B, MLKL, ARV1, ZNF532, USP30, TIRAP, EME1,
TNRC6C, TIGD6, DSTYK, FRY, ZNF445, SLX4, PLXNA4, PIGR, SASH1, TMC7, TRPM6, CENATAC

Study: GSE186471
